Organism: Homo sapiens
Source: Enrichr library LINCS L1000 Chem Pert
Set type: genes differentially expressed after treatment with a drug or compound
Resource: https://clue.io/

Up-regulated or higher (119):
ADCY2 MVB12B GYPA NKAPD1 SNCA APEH ANKRD12 CCKAR FAM149B1 EIF4EBP2 ARHGEF3 MPC2 DDIT4 XPNPEP2 GAPDH CCL25 DNAH9 BNC2 ANP32A PSMB8 PLCE1 CRTC3 ARHGAP35 FBXL12 CASP6
NVL RBM15B FFAR2 FDFT1 FAM222B CCR9 PKP3 DCAF10 MNAT1 ASPN MAIP1 CEP76 BIRC2 ATG9A JUN ASRGL1 C2CD5 ABCA5 FOSL2 GSDME CCDC106 ATAD2 FOXRED2 EP300 HOMER2
ERLIN1 HSD17B11 AMDHD2 COCH CD81 PMM2 PRKAG2 SMC1A CREB1 CLDN7 JPT2 PAX4 SORBS3 PRAF2 TCERG1 CRY2 ADAM17 AASS RAC2 HAVCR1 TLCD3A CACNG5 GHR ATRAID HNF4G
DTNA KCNJ5 ASIC2 ADRA2A ASMT CPD GREM2 UBE2C HDC ADH5 KIF2C CRBN CACNG4 HEG1 PROS1 CMAS CD244 SLC22A1 ACTG1 DDX18 CBLL1 HEMK1 PLXDC1 TRIM13 TBC1D1
HLF LEPR CFAP410 DARS1 CDHR1 POP4 ATP11A GRM1 APOE CENPS ABCA6 CLN3 FRZB PPIL2 COL1A1 DNAJB4 ATXN10 AP2S1 STIMATE

Down-regulated or lower (54):
- SESN1 (sestrin 1)
- KHSRP (KH-type splicing regulatory protein)
- CHRNA5 (cholinergic receptor nicotinic alpha 5 subunit)
- LAMB4 (laminin subunit beta 4)
- NUP133 (nucleoporin 133)
- NRSN2 (neurensin 2)
- CCL22 (C-C motif chemokine ligand 22)
- IFNA2 (interferon alpha 2)
- IGSF3 (immunoglobulin superfamily member 3)
- SNHG20 (small nucleolar RNA host gene 20)
- CALM3 (calmodulin 3)
- NRIP3 (nuclear receptor interacting protein 3)
- FOLH1 (folate hydrolase 1)
- SLC26A1 (solute carrier family 26 member 1)
- ZNF862 (zinc finger protein 862)
- ADGRE3 (adhesion G protein-coupled receptor E3)
- POLG2 (DNA polymerase gamma 2, accessory subunit)
- ANK2 (ankyrin 2)
- ATP6V1D (ATPase H+ transporting V1 subunit D)
- HHLA1 (HHLA1 neighbor of OC90)
- CYP1A1 (cytochrome P450 family 1 subfamily A member 1)
- NRTN (neurturin)
- AURKA (aurora kinase A)
- CANT1 (calcium activated nucleotidase 1)
- DPP6 (dipeptidyl peptidase like 6)
- CAPN1 (calpain 1)
- BAZ2A (bromodomain adjacent to zinc finger domain 2A)
- TMT1A (thiol methyltransferase 1A)
- FKBP1A (FKBP prolyl isomerase 1A)
- FBN1 (fibrillin 1)
- AGGF1 (angiogenic factor with G-patch and FHA domains 1)
- ZWILCH (zwilch kinetochore protein)
- RREB1 (ras responsive element binding protein 1)
- ZSCAN2 (zinc finger and SCAN domain containing 2)
- FLJ11292
- OPRM1 (opioid receptor mu 1)
- GMNN (geminin DNA replication inhibitor)
- FAT1 (FAT atypical cadherin 1)
- DOCK9 (dedicator of cytokinesis 9)
- FAM120A (family with sequence similarity 120 member A)
- IL16 (interleukin 16)
- JMJD6 (jumonji domain containing 6, arginine demethylase and lysine hydroxylase)
- RARB (retinoic acid receptor beta)
- CALU (calumenin)
- ADRA1A (adrenoceptor alpha 1A)
- COPB2 (coat protein complex I subunit beta 2)
- ADAMTS7 (ADAM metallopeptidase with thrombospondin type 1 motif 7)
- CD320 (CD320 molecule)
- CMA1 (chymase 1)
- GPX7 (glutathione peroxidase 7)
- ARL1 (ARF like GTPase 1)
- IKBKE (inhibitor of nuclear factor kappa B kinase subunit epsilon)
- LHX1 (LIM homeobox 1)
- ZWINT (ZW10 interacting kinetochore protein)

Gene set: CPC005 HT29 24H-pac 1-10.0
